Modules of co-essential genes from genome-wide CRISPR screens of cancer cell lines (Wainberg and others, 2021)
Organism: Homo sapiens

Module 1480 (enriched for semaphorin receptor binding): ANTXR2, C8orf48, GK2, PEX5L, SEMA6A, ZNF311
Module 1481: CCDC142, CLIC5, HLA-E, PGK2, RAD52, RASAL2, SPSB2
Module 1482 (enriched for nervous system process): ADD1, APBB2, ATP10D, CCDC149, CCKAR, CHRNA9, CLRN2, CNGA1, CORIN, CWH43, EVC2, FGFBP2, FRYL, GABRB1, GRK4, KCNIP4, KLHL5, LGI2, MAN2B2, MFSD10, MFSD7, MRFAP1L1, MXD4, N4BP2, NWD2, PACRGL, PCDH7, PGM2, PI4K2B, POLN, PPP2R2C, RAB28, S100P, SH3BP2, SH3TC1, SLC10A4, SLC34A2, SLIT2, SMIM14, SORCS2, TBC1D1, TBC1D19, TEC, TLR6, TMEM156, TMEM175, TXK, UVSSA, WDR19, ZAR1, ZCCHC4, ZFYVE28
Module 1483: ACOX3, ADD1, APBB2, CCKAR, CD38, CHRNA9, CLRN2, CNGA1, CPZ, CWH43, DCAF16, EVC2, FGFBP2, GRK4, KCNIP4, KLHL5, LDB2, LGI2, LRPAP1, MAN2B2, MFSD10, MFSD7, MRFAP1, MRFAP1L1, N4BP2, NAT8L, NWD2, PACRGL, POLN, PPARGC1A, PPP2R2C, QDPR, RAB28, S100P, SH3BP2, SH3TC1, SLC34A2, SLIT2, SORCS2, TBC1D19, TLR6, TMEM156, TMEM175, TNIP2, TXK, UVSSA, WDR19, ZAR1, ZCCHC4, ZFYVE28, ZNF141
Module 1484 (enriched for membrane organization): B3GALNT1, KIAA0825, MCCC1, PIK3C2A, SPATA4, TTC21A, WASL, ZNF35
Module 1485: CCDC136, CHN2, CPA1, GIMAP5, LMOD2, PIK3CG, PRR15, SEMA3E, SLC26A4, TMEM176B
Module 1486 (enriched for positive regulation of cardiac muscle cell proliferation): CDC5L, PIM1, STK39, TUT1, VWA2
Module 1487 (enriched for regulation of mitotic nuclear division): CCNA2, CCNB1, CDC25B, CUL1, DBF4, FBXO5, FOXM1, LIN37, LIN54, PKMYT1
Module 1488 (enriched for negative regulation of G1/S transition of mitotic cell cycle): GPNMB, GSTCD, MARCH1, MYO16, PCDH12, PKP4
Module 1489 (enriched for cytosolic small ribosomal subunit): CD3EAP, CHMP2A, ERCC2, GLTSCR2, GRWD1, LENG1, NUP62, PNKP, POLD1, PRPF31, PSMC4, RBM42, RPS11, RPS16, RPS19, RPS5, RUVBL2, SAE1, SNRNP70, SNRPD2, SYMPK, URI1
Module 1490: AVL9, C2orf82, C4orf29, CATSPER2, MYO1G, ORMDL1, PLA2G2E, PTGS2
Module 1491 (enriched for lysophospholipase activity): C1orf198, CAPN9, NOTCH2NL, PLBD1, ZNF524, ZNF695
Module 1492: CABLES2, FIBCD1, GNA12, NPBWR2, ODF3L2, PLCE1, SAMD10, ZGPAT
Module 1493 (enriched for thyroid gland development): CBL, DUSP6, KRAS, LZTR1, MAPK1, NF1, RAF1, RASA2, RRAS2, SHOC2, SOS1
Module 1494 (enriched for transcriptional activator activity, RNA polymerase II distal enhancer sequence-specific DNA binding): BCL11A, FBXO7, GFI1, HMX3, IRF8, LMO2, LYL1, MEF2D, MYB, PLCG2, SLC5A3, SPI1, STAT5B, WSB1, ZEB2
Module 1495 (enriched for chromatin organization): ABCA5, CEP70, CHD6, PHF19, PLEKHA3, PLSCR1, PPM1E, ZACN
Module 1496 (enriched for type I interferon signaling pathway): ACACB, ALDH1L2, DRAM1, FAM109A, FAM216A, HAL, NT5DC3, NUAK1, OAS1, OAS2, PLEKHG7, POU5F1, SPIC, SYT1
Module 1497 (enriched for structural constituent of eye lens): ABCB6, ACADL, CCDC150, CHRND, CPO, CRYGA, CRYGB, CXCR2, ERBB4, FAM134A, FBXO36, GPBAR1, LANCL1, MARCH4, MDH1B, MOGAT1, MREG, OBSL1, PECR, PLEKHM3, PNKD, SLC11A1, TMBIM1, TMEM237, TRAK2, VIL1
Module 1498 (enriched for complement activation): COLEC11, GABRB3, PLEKHS1, UCP1, VRK3, ZNF385D
Module 1499: A4GNT, ACPP, ALDH1L1, ARHGAP31, C3orf27, CCDC37, CCDC80, CHST2, CPA3, DNAJB8, EFCAB12, ERICH6, ESYT3, FSTL1, GK5, HMCES, KIAA1257, KY, MAATS1, NPHP3, PARP15, PLCXD2, PLOD2, PLS1, PPP2R3A, PTPLB, RHO, SCHIP1, SIDT1, SNX4, TAGLN3, TFDP2, TMPRSS7, TPRA1, TRPC1, TXNRD3NB, UPK1B, WDR5B
Module 1500: ACKR4, FAM26F, MKX, OLIG3, PLXNA4, SAMD3, SLC22A16, SLC35F1, TAAR6, TBX18, TRIM9, ZKSCAN7
Module 1501 (enriched for response to interferon-gamma): ARHGAP24, FAM222A, MRPL42, PLXNC1, RSRC2, SLC30A8
Module 1502 (enriched for cellular response to glucagon stimulus): ADCY1, AGAP1, FARP2, LRRC61, PM20D2, SH3BP4
Module 1503: ALPK2, FER1L6, KCNA2, MSRA, PHTF1, PMS1, RCAN3, RHBDD1
Module 1504 (enriched for homophilic cell adhesion via plasma membrane adhesion molecules): ARHGEF37, CAMK2A, DOK3, JAKMIP2, PCDH12, PCDHA12, PCDHA5, PCDHA6, PCDHB11, PCDHB13, PCDHGA10, PCDHGA2, PCDHGA4, PCDHGA5, PCDHGA6, PCDHGB1, PCDHGB2, PCDHGB4, PNLIPRP1, SLC4A9, TSPAN17
Module 1505 (enriched for cochlea morphogenesis): CRTC3, MCAM, NDUFS3, OR8K1, PNPLA6, WNT5A
Module 1506 (enriched for proteasome core complex): CCT3, CHEK1, COPB2, EIF2S1, EIF4A3, ETF1, FAM25G, HNRNPK, HSPE1, ISY1, NBEAL1, NEDD1, NEDD8, NHP2L1, NUTF2, PHF5A, POLR2A, POLR2E, PRPF38A, PSMA1, PSMA2, PSMA3, PSMA4, PSMA5, PSMA6, PSMB3, PSMC1, PSMD14, PSMD7, RAN, RPL17, RPL18A, RPL37, SARS, SF3A1, SMU1, SNRNP200, SNRPB, SNRPD1, SNRPF, SRP54, VCP, XAB2, YARS
Module 1507 (enriched for 7-methylguanosine mRNA capping): CCDC94, CHAF1A, EIF3G, FAM32A, GTF2F1, KRI1, POLR2E, POLR2G, PPAN, RPS15, SF3A2, TRAPPC5, UPF1, XAB2
Module 1508 (enriched for telomerase RNA binding): CCT3, COPA, ILF2, INTS3, NBPF11, PMF1, POLR3C, PRCC, PRPF3, PSMB4, PSMD4, RBM8A, SF3B4, SMG5, SMG7, SNRPE, VPS72
Module 1509 (enriched for transmembrane signaling receptor activity): ABCB10, CXADR, GOLGA6L1, GOLGA6L6, GOLGA8M, GREM1, HERC2, MKRN3, OR4M2, OR4N2, OR4N4, OR4N5, OR4Q3, POTEC, POTEM, RNF145, ZNF519
Module 1510: CXADR, OR4Q3, POTEC, POTED, POTEF, POTEH, POTEM
Module 1511 (enriched for transcription by RNA polymerase III): ALG11, CCT3, CRCP, GINS2, NARS, PHF5A, POLR1C, POLR3A, POLR3B, POLR3C, POLR3D, POLR3E, POLR3F, POLR3H, POLR3K, PRPF31, SMU1, SNRPD1
Module 1512 (enriched for RNA polymerase II core promoter sequence-specific DNA binding): BCL2L12, IL18RAP, MSANTD2, POU2F1, RCHY1
Module 1513 (enriched for cholesterol efflux): ABCG4, ANKK1, APOA1, APOA5, BACE1, BLID, C11orf88, CCDC153, CLDN25, DSCAML1, FOXR1, FXYD6, HTR3A, KCNJ1, MPZL2, MPZL3, NXPE4, PDZD3, PHLDB1, POU2F3, RNF214, TECTA, THYN1, TIRAP, TMEM136, UBASH3B, UPK2, USP2
Module 1514 (enriched for tRNA aminoacylation for protein translation): CARS, EPRS, GGPS1, GUK1, NARS, NEDD8, OSGEP, PPA1, RABGGTA, RABGGTB, RARS, SKP1, THG1L, TRAPPC3, WDR55, YARS
Module 1515 (enriched for U4/U6 x U5 tri-snRNP complex): ABCE1, CWC22, LSM2, LSM3, LSM5, LSM6, LSM7, LSM8, POLR1B, SEC13, TMCO6, ZNF511
Module 1516 (enriched for cholesterol efflux): ABCG4, ADAMTS15, ADAMTS8, APOA1, ARHGAP32, BACE1, C11orf45, CCDC153, DSCAML1, FEZ1, FLI1, FXYD6, GLB1L3, GRIK4, IGSF9B, KCNJ1, KCNJ5, MFRP, OR6X1, PANX3, THYN1, TMEM136, USP2
Module 1517 (enriched for proteasome core complex): BUB3, FABP5, FBXO7, PPIA, PSMB5, PSMB6, THAP1
Module 1518 (enriched for outflow tract morphogenesis): ARHGAP10, ASIC5, ETFDH, FAM160A1, GRK5, HHIP, IL15, NPY1R, PPID, RNF150, SFRP2, TKTL2, TLR2
Module 1519 (enriched for protein refolding): CSAD, FRG1, GCC2, PPIG, SAMD11, SMUG1
